# BRD-K92571446_WZ-3105_MCF10A_3_h_1.11_um

Organism: Homo sapiens
Source: Harmonizome dataset LINCS L1000 CMAP Signatures of Differentially Expressed Genes for Small Molecules
Set type: small molecule perturbation
Association: gene-small molecule associations by differential expression of gene following small molecule perturbation
Measurement: gene expression by L1000 assay

Increased expression (35):
ACTA2, ADD3, AKAP7, ANOS1, BEX1, CRYAB, CXCL13, E2F2, EGR1, ENPP2, FABP7, GPI, GPX3, HLA-DQA1, HPGD, ID2, IER3, IFIT1, INPP4B, LAPTM4B, MYLK, NDRG2, OLFML3, PAK1, PRKCB,
RAB11FIP1, RARRES2, RBP1, SEPTIN6, SLC15A2, SLC35A3, SNAP25, TFAP2B, TSPAN13, UGCG

Decreased expression (21):
1060P11.3, CDC25B, CHST15, DEGS1, DNAJB1, DUSP4, FBXO28, HSPA6, JADE2, MMP12, MYC, PLAUR, PSD3, RGS2, RIN2, SCAND1, SPP1, STC1, TFAP2C, TKT, TRIM2
